Organism: Homo sapiens
Source: Enrichr library LINCS L1000 Chem Pert
Set type: genes differentially expressed after treatment with a drug or compound
Resource: https://clue.io/

Up-regulated or higher (147):
A4GALT AASS ABAT ABCA1 ABCA2 ABCA3 ABCB4 ACAD8 ACSF2 ACTB ADAM17 ADCY9 ADD3 AHR AK2 ALPG AMFR AMT AMZ2 APBA1 APPBP2 ARIH1 ASIC2 ATRAID BFSP2
BSPRY C11orf71 C1orf35 C2orf68 CACNA2D2 CASP6 CAST CCKBR CCL18 CCL25 CCT6A CCT8L2 CEBPB CENPC CEP97 CETN1 CGREF1 CHD5 CLCN7 CLDN15 CLEC16A CLN5 CLOCK CNDP2 COL4A3
COQ8A CPSF7 CRYZ CUL9 CXCL11 CYP51A1 DENR DHFR DICER1 DIO3 DMWD DPM3 DTL DTNA DVL1 EHD2 EML3 EPOR ERC2-IT1 ESR1 EYA2 FAM184A FBXO24 FBXO9 FERMT2
FFAR2 FMO5 FOXN1 GFOD1 GFPT1 HAVCR1 HIGD1B HNF4G HOXA2 HSF4 HSP90B1 HSPH1 IGSF9B IL22RA1 IQGAP1 ITGB3BP ITGBL1 JPT2 KBTBD2 KCNK5 KLHL20 KLHL21 KNG1 LMO4 LOXL1
LSM14A MAP7D1 MBNL1 MELK MPP3 MVB12B MYDGF NAV2 NPAS1 NPRL3 NREP NUP62 PAGR1 PGRMC1 PHGDH PKLR PKP3 PLXNA1 POLD4 POLG2 PPARG PRCP PRNP PSME3IP1 PTK2B
QKI RFPL2 RITA1 RPL18 SLC14A2 SLC3A2 SOX11 SPACA9 SPDL1 STIMATE STK10 SYNGR3 TAF4 TAX1BP1 TBC1D1 TOP2A TPI1 WASHC3 ZNF586 ZNF589 ZNF821 ZW10

Down-regulated or lower (137):
- PIP4K2B (phosphatidylinositol-5-phosphate 4-kinase type 2 beta)
- QTMAN (queuosine-tRNA mannosyltransferase)
- GTF2E2 (general transcription factor IIE subunit 2)
- PVR (PVR cell adhesion molecule)
- CADM4 (cell adhesion molecule 4)
- TMEM242 (transmembrane protein 242)
- PSMG1 (proteasome assembly chaperone 1)
- ATXN1 (ataxin 1)
- CNOT4 (CCR4-NOT transcription complex subunit 4)
- FBN1 (fibrillin 1)
- CLINT1 (clathrin interactor 1)
- FOLH1 (folate hydrolase 1)
- HK3 (hexokinase 3)
- ME2 (malic enzyme 2)
- PAK4 (p21 (RAC1) activated kinase 4)
- GOLGB1 (golgin B1)
- BID (BH3 interacting domain death agonist)
- DPP6 (dipeptidyl peptidase like 6)
- ART3 (ADP-ribosyltransferase 3 (inactive))
- FERMT1 (FERM domain containing kindlin 1)
- FEV (FEV transcription factor, ETS family member)
- ARL4A (ARF like GTPase 4A)
- TENT4A (terminal nucleotidyltransferase 4A)
- TOR1A (torsin family 1 member A)
- CCT5 (chaperonin containing TCP1 subunit 5)
- MAPK9 (mitogen-activated protein kinase 9)
- EIF3H (eukaryotic translation initiation factor 3 subunit H)
- BBX (BBX high mobility group box domain containing)
- DOK1 (docking protein 1)
- FCGR2C (Fc gamma receptor IIc (gene/pseudogene))
- ST3GAL5 (ST3 beta-galactoside alpha-2,3-sialyltransferase 5)
- ADGRE3 (adhesion G protein-coupled receptor E3)
- GUK1 (guanylate kinase 1)
- ELAVL2 (ELAV like RNA binding protein 2)
- ASTN1 (astrotactin 1)
- EZR (ezrin)
- ZSCAN12 (zinc finger and SCAN domain containing 12)
- TRIB1 (tribbles pseudokinase 1)
- PRKACA (protein kinase cAMP-activated catalytic subunit alpha)
- NCK2 (NCK adaptor protein 2)
- AKR1C1 (aldo-keto reductase family 1 member C1)
- ATP6V0C (ATPase H+ transporting V0 subunit c)
- PDE4A (phosphodiesterase 4A)
- PSMB10 (proteasome 20S subunit beta 10)
- DRD3 (dopamine receptor D3)
- ACOT9 (acyl-CoA thioesterase 9)
- SESN1 (sestrin 1)
- COASY (Coenzyme A synthase)
- GJB5 (gap junction protein beta 5)
- APOC4 (apolipoprotein C4)
- NUP160 (nucleoporin 160)
- NRAS (NRAS proto-oncogene, GTPase)
- ASGR2 (asialoglycoprotein receptor 2)
- ANXA11 (annexin A11)
- ATF7IP (activating transcription factor 7 interacting protein)
- FLJ13224 (uncharacterized LOC79857)
- GLTP (glycolipid transfer protein)
- NRCAM (neuronal cell adhesion molecule)
- ZNF10 (zinc finger protein 10)
- CRYBB1 (crystallin beta B1)
- AURKA (aurora kinase A)
- ITCH (itchy E3 ubiquitin protein ligase)
- ARFIP1 (ARF interacting protein 1)
- GFRA3 (GDNF family receptor alpha 3)
- HMGCS1 (3-hydroxy-3-methylglutaryl-CoA synthase 1)
- VAT1 (vesicle amine transport 1)
- HLA-DRA (major histocompatibility complex, class II, DR alpha)
- EIF4EBP1 (eukaryotic translation initiation factor 4E binding protein 1)
- ATP2C1 (ATPase secretory pathway Ca2+ transporting 1)
- TRAM2 (translocation associated membrane protein 2)
- CLIC4 (CLIC family member 4)
- GALR3 (galanin receptor 3)
- CADM3 (cell adhesion molecule 3)
- KIAA0753 (KIAA0753)
- DICER1 (dicer 1, ribonuclease III)
- RFX5 (regulatory factor X5)
- EHD1 (EH domain containing 1)
- ATP2B2 (ATPase plasma membrane Ca2+ transporting 2)
- ATP6V1D (ATPase H+ transporting V1 subunit D)
- CSH1 (chorionic somatomammotropin hormone 1)
- C7 (complement C7)
- ARL1 (ARF like GTPase 1)
- ZMYM2 (zinc finger MYM-type containing 2)
- FTCD (formimidoyltransferase cyclodeaminase)
- FLNB (filamin B)
- CPEB1 (cytoplasmic polyadenylation element binding protein 1)
- NPC1 (NPC intracellular cholesterol transporter 1)
- ARAP3 (ArfGAP with RhoGAP domain, ankyrin repeat and PH domain 3)
- COBLL1 (cordon-bleu WH2 repeat protein like 1)
- MRPL19 (mitochondrial ribosomal protein L19)
- IGFBP1 (insulin like growth factor binding protein 1)
- GABRG2 (gamma-aminobutyric acid type A receptor subunit gamma2)
- CTTN (cortactin)
- CPE (carboxypeptidase E)
- CDH6 (cadherin 6)
- CCPG1 (cell cycle progression 1)
- NT5DC2 (5'-nucleotidase domain containing 2)
- EXTL1 (exostosin like glycosyltransferase 1)
- CEP290 (centrosomal protein 290)
- BRD3 (bromodomain containing 3)
- CDCP1 (CUB domain containing protein 1)
- TGFBR2 (transforming growth factor beta receptor 2)
- SLC45A2 (solute carrier family 45 member 2)
- CES2 (carboxylesterase 2)
- GUCY1A2 (guanylate cyclase 1 soluble subunit alpha 2)
- DCAKD (dephospho-CoA kinase domain containing)
- CHMP6 (charged multivesicular body protein 6)
- ITFG2 (integrin alpha FG-GAP repeat containing 2)
- APOA1 (apolipoprotein A1)
- PPP6R1 (protein phosphatase 6 regulatory subunit 1)
- CFLAR (CASP8 and FADD like apoptosis regulator)
- SMNDC1 (survival motor neuron domain containing 1)
- CIAO3 (cytosolic iron-sulfur assembly component 3)
- IL1B (interleukin 1 beta)
- BCLAF1 (BCL2 associated transcription factor 1)
- CETN3 (centrin 3)
- CASP1 (caspase 1)
- REX1BD (required for excision 1-B domain containing)
- HDGFL3 (HDGF like 3)
- ZYX (zyxin)
- PAICS (phosphoribosylaminoimidazole carboxylase and phosphoribosylaminoimidazolesuccinocarboxamide synthase)
- GAR1 (GAR1 ribonucleoprotein)
- LRP10 (LDL receptor related protein 10)
- ANO10 (anoctamin 10)
- ILK (integrin linked kinase)
- ACKR1 (atypical chemokine receptor 1 (Duffy blood group))
- LPGAT1 (lysophosphatidylglycerol acyltransferase 1)
- ACTB (actin beta)
- NRIP1 (nuclear receptor interacting protein 1)
- FGF2 (fibroblast growth factor 2)
- CAPN2 (calpain 2)
- ENC1 (ectodermal-neural cortex 1)
- GNA11 (G protein subunit alpha 11)
- H2AC6 (H2A clustered histone 6)
- EIF1 (eukaryotic translation initiation factor 1)
- HPN (hepsin)
- CDC25A (cell division cycle 25A)

Gene set: CPC002 VCAP 24H-geldanamycin-10.0
